# Cell-essential genes in F5

Organism: Homo sapiens
Source: BioGRID ORCS
Library: Avana (CRISPRn, knockout, Cas9)
Format: Pool, negative selection
Genes scored: 17670
Analysis: CERES
Hit criterion: Score.2 (FDR) < 0.05
Study: Meyers RM (2017), PMID 29083409

To identify gene hits at an FDR < 0.05, ORCS estimated FDRs for the CERES Avana dataset using customized gold-standard positive and negative sets of genes. The custom positive set included genes essential in at least 90% of cell lines in both the CERES Avana dataset (PMID:29083409) and the 10 lines included in Bertomeu et al. (PMID:29038160). The custom negative set included genes essential in zero cell lines from one of the two datasets and in <=10% of the other dataset.

Hits (2114):
TBC1D3C, POLR2J, SARS1, PSMA6, CCT3, PSMB3, BUB3, SNRPD1, UTP4, SNRNP200, RAN, PSMA3, CHAF1B, POLR2L, LUC7L3, EIF2S1, CDC123, AIRIM, RPL23, SMU1, SS18L2, DYNLRB1, RPL37, MAK16, YARS1,
KPNB1, VPS25, RPL12, EEF2, PSMB6, ETF1, PHF5A, TBC1D3H, PSMD7, MYC, ATP6V1B2, FARSB, PPWD1, PSMD14, SF3A1, CDK1, SNRPF, RPL18, NIP7, PSMA1, POLR3A, HNRNPK, YRDC, POLR3K, RPS11,
DBR1, GINS2, PSMA2, SFPQ, RRM2, KIF11, WEE1, INTS11, PSMB4, ATP6V0C, DDX55, WDR43, LSM2, PSMB5, WDR82, SAE1, NUDT21, PAFAH1B1, DONSON, ESPL1, RFC3, POLR1C, DPAGT1, POLR3H, SF1,
CDCA8, ANKLE2, SNRPB, TRMT112, ATP6V1F, TUBB, SF3B4, POLR2E, BUD31, CDC27, RPL27, CDC45, CDC16, COPB1, SPC24, PRPF31, SF3A2, MMS22L, CDK7, RPL10A, SNAPC1, KARS1, LRR1, RFC2, PRELID1,
TARS1, RPL4, SRSF2, PRPF19, ARL2, CCT4, UTP15, PDRG1, DDB1, RUVBL2, TBCB, EIF3CL, VCP, RPS6, SNRPA1, RPS20, INTS9, CHEK1, RPS16, NEDD8, RACK1, RPS9, XAB2, RPS29, LYRM4,
RNPC3, PCNA, CDC23, TRRAP, WDR18, RPL3, SRBD1, SNRNP25, PMPCA, RPL9, EXOSC8, PUF60, SF3B3, TXNL4A, CNOT3, PCBP2, TCP1, NCBP2, MIS18A, NEDD1, DDX56, DTYMK, RPL19, LTO1, DTL,
FEN1, RPL11, POP5, RPL24, NELFB, OSGEP, SBDS, RSL24D1, RPS13, GINS1, SYS1, RNGTT, DCTN5, YJU2, ZMAT2, TXN, POLE2, SNRPD2, SF3B5, PSMA5, POLR2I, NOP2, DNAJC17, SOD1, RPS15A,
TOP2A, KIF18A, AARS1, PRPF8, HNRNPH1, RPL14, UBTF, ATP6V0B, CPSF4, MCM5, POLD3, RUVBL1, POLR1A, RPP21, ACTR1A, RPL32, TUBG1, MED8, NCAPG, BIRC5, UBR4, RPL8, DUT, PWP2, RCC1,
POLR2B, CHMP6, RPL7, DHX37, HAUS1, NPLOC4, RRM1, PPP4C, TAF1C, XRCC6, ZPR1, NACA, XPO1, CDT1, BUB1B, PDCD11, GUK1, CIAO2B, CPSF1, GEMIN5, YARS2, POLR2A, CIAO1, ATP6V1G1, MVK,
TIMELESS, RPAIN, CIAO3, ATP1A1, WDR74, FAU, MAD2L2, COPS6, TAMM41, GGPS1, RRP12, UBL5, COPG1, PELP1, ECT2, TINF2, NOP56, MTBP, SNRPE, PMPCB, DCLRE1B, CLTC, DDX49, INTS3, LONP1,
NOL10, PDCD2, CTCF, ORC6, SRP14, CENPW, MMS19, RPLP2, UTP20, ZBTB11, COPS5, PCBP1, CHD4, MED30, RPS3, PSMD4, DDX54, HEATR1, ACTL6A, NARS1, COPB2, PSMG4, SRSF7, EIF4A1, DHX8,
CTU2, PFDN2, PRMT1, TIMM10, NAA50, CDC20, QARS1, HSPA9, H3C15, RSL1D1, CHMP2A, CLNS1A, PSMD13, ANAPC11, SNAPC5, RABGGTB, NOL9, METTL16, BUD23, FOXD4, PRIM1, GAPDH, IMP4, RPL18A, SNAPC2,
CHERP, RPS17, MCM7, MCM2, U2AF1, KANSL3, MTOR, NOC4L, NDC80, TRAIP, HARS1, ELP6, SEH1L, BRF2, ROMO1, SPOUT1, CRCP, PKMYT1, TSR1, AFG2B, NUP93, USP36, GPN2, NUP43, ALG11,
NUP85, ELP5, DHDDS, RBM25, CDC5L, TUT1, CFAP298, CDC7, SNW1, DYNC1I2, TRAPPC3, INTS4, ZNHIT2, EIF3B, AURKB, RBM22, ECD, TOMM22, RPS8, SNU13, XRN2, HDAC3, ARMC7, INTS1, RPA1,
ISY1, SAP30BP, NOP58, ATP6V1A, NUP133, TRNT1, HIRA, MED11, CDC6, U2AF2, CARS1, NCAPH2, NOP9, SMG1, DMAP1, ALG2, TMED7, NOL6, RPL17, MRPL21, WBP11, EIF5, WDR75, RPL31, PSMA7,
VARS1, CUL1, DDX41, DDX42, PAK1IP1, SDE2, MARS1, DCTN6, DDX47, CHAF1A, NCAPD3, CENPN, BYSL, RABGGTA, SMC2, PPP1R10, SEC61A1, ALDOA, SEC13, PSMA4, EIF1AD, IK, RTCB, DHX33, POLR2C,
TUBGCP2, RPA3, COPA, BMS1, MASTL, NFS1, ELOB, PPP2R1A, PRPF38B, TAF6, PSMC3, ELP1, RPS27A, GTF2A2, GPN1, RPS24, RACGAP1, CDK9, SRSF11, SEPHS2, SASS6, TBL3, PSMC5, ISCU, TONSL,
EIF3I, ERH, EARS2, PRPF40A, ELP3, CMTR1, MTREX, NOC3L, BRIX1, WDR12, SNAPC3, PRPF38A, MED26, CSNK2B, UBA2, SNRNP27, RPLP0, IARS1, ANAPC2, POLE, ACTR8, GSPT1, WDR77, TRAPPC1, SSRP1,
IPO9, RAD9A, RFC5, MARS2, PCF11, SNRNP70, SNAP23, HMGCS1, CSTF1, SRSF3, GMPS, URB1, AK6, RPS28, DDX10, RBM8A, RPL7A, PPA1, HAUS5, ACTR6, UBE2M, PLK1, PMF1, PDAP1, SLU7,
CHTF8, OIP5, PKM, SF3B1, ANKRD20A2P, TTC27, SSU72, YKT6, LSM7, RAE1, USP5, ZNF830, EIF2B3, ATP2A2, HYOU1, DNM2, KRR1, MCM6, GRWD1, CWC22, LSM8, THAP1, ZNF574, NSF, ANAPC4,
MRGBP, PAM16, SRSF1, PPAN, NUS1, FBL, GARS1, DENR, SNRPG, PRMT5, GNL2, MIS18BP1, ELL, DHPS, SENP6, DYNC1H1, GTPBP4, INCENP, VPS41, CCNA2, ABCE1, TRIAP1, EPRS1, VPS33A, FERMT2,
PPP1R12A, VMA22, RPL27A, RPP40, RPE, HINFP, NAA15, NIFK, SNRPC, UQCRH, EIF3G, RPS23, AURKA, WDR55, WDR5, SF3A3, TTC4, MFAP1, HSPE1, TTI2, NVL, UBE2I, EXOSC4, PSMD11, UTP18,
PRPF6, LETM1, CCT2, NOB1, RBM39, PRELID3B, NMD3, LSM3, NAT10, NRDE2, GTF2E1, SETD1A, NCBP1, DNAJC9, RPS14, TICRR, NDOR1, TARDBP, FCF1, NCAPG2, PSMD3, SUPT6H, PFDN1, TUBGCP5, ILF2,
VPS18, CENATAC, H2BC11, FMC1-LUC7L2, NUF2, PSMG1, RPP30, NAE1, TBCC, MTPAP, TBCA, RAD51D, SUPV3L1, DARS1, RIOK1, SAP18, CPSF3, MRPL39, BAP1, RNF8, MAU2, POLR1B, CACTIN, DDX11, IPO11,
NLE1, CHMP4B, RANGAP1, ST20-MTHFS, GINS3, ILF3, RBM48, GTF2B, MED17, PHB1, TPI1, MRPL57, RMP64, COPE, ICE2, SNRNP35, WNK1, DPH3, EP400, CLP1, SBNO1, CDCA5, MRPL33, NUP205, ZMAT5,
RPS19, NOP10, WDR24, PRC1, MRPS12, UBE2N, NOP16, EEF1A1, U2SURP, PPP1R2, NUTF2, RPAP1, SYMPK, POLR1H, MRPS21, MDM2, CKAP5, CHORDC1, POLR1E, RPS5, BORA, NELFA, COPS3, EXOC3, RPP14,
USPL1, NMT1, ESF1, MRPL49, EIF5A, RPL13, TANGO6, TAF5, WDHD1, KRI1, RPL23A, POLR3B, WDR7, ALG1, PPP6C, ALG14, MED22, MRPL12, PWP1, UFD1, SRP54, CNOT1, SRRM1, SCAP, EIF4A3,
PLK4, SRP72, KIF23, VHL, RPL26, MRPS23, SRCAP, HNRNPU, RBBP5, HNRNPC, CYCS, EWSR1, DDX24, TARS2, TNPO3, RPS18, TOE1, HSPA5, RPS2, PPP1R7, SUPT16H, CTNNBL1, MCM4, GRPEL1, EIF3E,
PCID2, ARCN1, POLR2G, MTG2, SON, MRPL43, VPS13D, CPSF2, ACTR2, DHX15, TAF8, RPS25, ANAPC5, MDN1, WDR3, SUPT5H, CCNH, PAXBP1, EIF2B4, NHLRC2, POLR2D, CSE1L, KRABD5, POLR1F, RPS15,
CIAPIN1, POLR3F, TTF2, PPP2CA, ABCF1, PGS1, RBM17, AFG2A, MRPL15, TFRC, MRTO4, RBM19, IMP3, EXOSC6, DAD1, AARS2, NOLC1, RPL36, RPL5, PIK3C3, BOP1, TICAM2, PSMG2, DDOST, UPF2,
FNTB, DNM1L, GTF2E2, MSTO1, CDC37, NAPG, LSM4, PSMC2, ZNF492, TLN1, CCND1, BRF1, CHCHD4, URM1, MRPS16, DR1, RPL36AL, THAP11, H2BC4, CDIPT, EFTUD2, CAPZB, RPLP1, SLC39A7, ATP5F1D,
PSMD2, TPX2, ELP2, ERCC2, PPP1R8, MNAT1, PFDN6, PSMD6, TUBA1C, LRRC37A3, DNAJA3, RNMT, MRPL10, SGF29, KIF18B, SMC3, RPL38, IPO13, PSMG3, SLC7A6OS, PTPN23, NOP14, MAT2A, TTI1, RPTOR,
TERF2, VPS51, SNRNP40, CHMP7, TOP3A, CTDP1, MRPL53, COPZ1, UBA3, C19orf53, PGD, EBNA1BP2, PSMB2, SPC25, RRP7A, ZNHIT3, GTF3C5, SMN2, YEATS4, ATP5ME, TPT1, SNF8, EPC2, WARS1, RRN3,
DOHH, CENPK, BRD4, MOCS3, TRA2B, MRPS11, RBM28, SYF2, EIF3A, WDR73, BANF1, RPS3A, SDHD, CHMP5, CRNKL1, PHB2, TRAPPC4, HARS2, JAZF1, PPP1CA, RPS12, IARS2, NFYC, UTP3, SF3B2,
GNB1L, RBBP8, TMEM258, KTI12, DNAJC11, PABPC1, PTCD3, THOC1, UBE2D3, RBM14, EIF6, PRPF3, RUMY2, ADRM1, INTS7, MRPS6, TIMM13, DCTN2, PABPN1, SOD2, INTS5, VMA12, NUDC, GPS1, OR4F4,
PES1, PTPA, ZNG1B, MRPL4, CCAR1, NDUFS5, TRAPPC5, COASY, MRPL28, CDAN1, TRAPPC8, PYROXD1, POLR2F, RPAP2, SPRTN, DYNLL1, PI4KA, SHQ1, RBBP6, SCFD1, NAPA, TSEN54, GTF3C1, GTF3A, EXOSC5,
ATP5MF, GTF2H4, RGPD6, FDXR, GEMIN6, SUGP1, RPL35, ARIH1, GTF3C6, CNIH4, AP2S1, CUL2, GMPPB, XRCC3, IFITM3, PTPMT1, ADSL, DDX18, MRPL18, ATP5F1B, MRPL14, TAF10, SARS2, ISCA2, RMI1,
AP2M1, RAD21, DDX51, LSG1, MRPL32, MRPL16, MPHOSPH10, THOC7, MVD, XRCC2, MED6, HSPD1, CMPK1, NOM1, TRAPPC11, NUP155, ZC3H8, NUP214, EEF1G, FAM25G, SNIP1, DDX23, POLR3E, ATP5F1E, UBE2C,
EMC3, PNKP, NRAS, AQP7, POLR3D, POLG, CHCHD1, POLR3C, EIF2B1, SKP2, PLA2G10, USP17L5, PTBP1, AHCTF1, MRPL41, PDCD6, COG3, KIN, EIF2B2, DCTN4, TEX10, XPO5, GPN3, POLD1, MAD2L1BP,
BANP, NSMCE3, SART3, FBXO5, VPS28, TMA16, HAUS4, ZNF559, HNRNPM, DHX16, SACM1L, CCT5, GINS4, COA7, H2AX, CCT6A, TOMM40, TAF7, UBE2L3, AGAP6, MCM3AP, RBBP4, URI1, ANAPC15, ANAPC13,
PFN1, FARS2, GBF1, MICOS10, COPS4, TPR, EMC7, MRPS34, MED4, NOL8, NUCLEOLIN, GTF2A1, METTL1, NOC2L, MRPL45, GEMIN4, PSMB7, ISG20L2, OXSM, NRBP1, HJURP, SMC4, BUB1, NR2C2AP, RFT1,
NOL12, FARSA, POTEG, POP7, PPP1R11, LRPPRC, ARMC5, NOL7, KCMF1, ESS2, MRPS5, ZBTB35, NCAPD2, PSMC6, CDK2, PNPT1, SNUPN, PGAM1, RRS1, VPS45, PSMD1, SMG5, YBX1, MRPL55, PSME1,
EXOSC10, TEN1, YJU2B, DDX20, SRFBP1, CYC1, ATF4, CEP131, LARS1, ZCRB1, CFDP1, USP7, ACO2, FAM86B1, RTRAF, VRK1, IPO7, CFAP20, CDC73, TWNK, SNAP29, RPL15, KDM8, COX15, CCNK,
EXOSC7, GFER, DPH6, COPS8, RPL6, POLA2, MRPS14, CEBPZ, GGTLC2, PRORP, GET3, ATP6V1E1, MRM2, DNAAF10, GFM1, RRP1, CCDC137, NUP88, TEDC1, CDK6, ANKRD11, NSMCE1, CENPE, SMNDC1, RARS2,
GET1, TELO2, HUS1, RIOK2, VARS2, HAUS3, PET117, EXOSC1, INTS6, SARNP, DOLK, NXF1, NPAT, AFG3L2, SNRPD3, NPIPA1, STX18, POLG2, KAT5, CCT8, ANAPC1, SRSF10, TOPBP1, MRPL34, TUBB4B,
MEPCE, NDUFB4, PPM1G, MRPL35, SETDB1, KAT8, EEF1B2, UPF1, CCDC174, PPY, MED1, MRPS31, SRRM2, COX7C, PHF12, SMARCA4, THOC3, WDR83, CDC42, CDC40, CCND3, LARS2, RIC1, RPN1, CSTF3,
TFIP11, ACTR5, DDX27, UQCRC2, EFL1, ELMO2, E4F1, ELOA3BP, TIMCC, PDCD5, UBA52, AHCYL1, TOMM20, ZNG1C, EIF3M, RPF2, CINP, KRTAP5-7, COX17, PYM1, RNPS1, HEMK2, TFB2M, ATP5F1C, USF2,
DDX5, SLC25A28, NAA35, PPIL1, NDUFS1, TXNRD1, MCM3, MRPS24, BCLAF1, TFAM, CCDC86, ELAC2, CEP43, PSMD12, NUBP2, CENPA, STARD7, RPL28, STN1, SURF6, RPS7, COX4I1, PDPK1, PAGR1, KIF2C,
TMX2, TAF1D, HYPK, RAC1, RNASEH2A, C1QBP, TCOF1, OSTC, ATRIP, GEMIN7, MBTPS1, ACLY, MRPS26, MRPL36, SPDYE1, LTV1, EIF4E, LAMTOR2, SEPSECS, PTCD1, CHMP3, DDX21, TIMM44, MRPL38, HSPA14,
HNRNPL, TNNT2, PPA2, STX5, ITGAV, GTF3C4, SMARCE1, BRCA1, MIPEP, ZBTB17, MRPL2, MICOS13, ACVR1B, INO80B, AAMP, RABIF, SSBP4, NUP160, POLR2K, PREB, CENPP, DNAJC8, LINC02875, GLE1, EIF4G1,
RFC4, SMARCD1, UTP25, PPARGC1B, H2BC14, PMVK, BRAT1, TIMM29, TUBGCP6, MFN2, INS, SART1, ASF1B, NDUFB6, NSA2, RNASEH2C, ERCC3, COQ7, NHP2, SPCS3, HAUS8, H2BC13, H2BC6, GJA3, MLST8,
TERF1, BARD1, RCL1, 729574, DIS3, DYNC1LI2, SPDL1, NDC1, SGO1, IMPDH2, MRPS10, PPIH, EXOSC2, HAPSTR1, SDC1, PSMC4, DICER1, AKIRIN2, MRPS7, TIPIN, LDB1, RNF4, GPI, ATR, KIF20A,
ZFP36L1, XRCC5, RPF1, ANKRD49, NDE1, GOLGA8K, MRPL20, TEDC2, SDHC, NCAPH, OTOP1, RHOQ, LCE1C, MED18, FNBP4, MGRN1, GPX4, TFDP1, QRSL1, SMC5, SNAPC4, FTSJ3, NUBP1, NDUFA6, PPIL4,
EEF2KMT, ZNF207, ADAT2, RRAGA, LSM6, MRPL3, SLX9, CD2BP2, EIF4B, RPN2, PPP1R15B, AQR, IFITM2, SLC25A3, BTAF1, RPA2, DDX59, GTF2H2C, PAF1, GATAD2A, LRRC37B, SLC35B1, MAX, TADA2A, KRTAP4-2,
H2AC20, UROD, NOL11, ARPC3, RPL37A, ATP6V1D, CRKL, TSPYL5, HGS, AGAP5, NDUFB7, HECTD1, INTS14, PTK2, SDHA, MRPS22, DRAP1, DNLZ, CAMLG, BCS1L, SRRT, FBLIM1, THOC5, NELFCD, RPL34,
TIMM22, PARS2, NOTCH2NLA, RPIA, WDR62, LCMT1, PDS5A, NXT1, LINC03124, NPIPA5, ACIN1, RNF40, MRPS18B, TUBGCP4, SRP68, UCHL5, NDUFS3, PPP4R2, TGFBRAP1, TSEN2, KATNB1, SIN3A, USP8, ORC1, METTL3,
C19orf25, YEATS2, PSMC1, PSTK, TMSB10, ALG1L1P, BRCA2, PHAX, EIF3D, MEN1, HSCB, GALP, TBCD, TADA3, REV3L, ARF4, TFAP4, POT1, CHTF18, TUBGCP3, SNRPA, TAF1B, ARPC4, GMNN, ACD,
RCC1L, NDUFC2, OR11H1, NDUFA11, EIF4G2, HSF1, POP1, ZNF676, USP19, NDUFB10, CCDC59, CDK11A, GTF2H1, CADM4, MCMBP, MIOS, MRPL13, ZFP69B, NRF1, CRLS1, RPSA, TSFM, GSTT2B, BUD13, EXOSC3,
H2AZ1, RAD51, AHCY, COX6B1, POLR1G, NUP62, INTS12, FOXC2, ICE1, PAXIP1, RANBP3, FOXD4L6, CTPS1, ICMT, UBR5, CHMP1A, STIL, CTR9, CRIPTO, FNTA, BCAR1, SPATA31A6, COX6C, NDUFAF8, SYNCRIP,
SKP1, TTC1, MED21, ZNF511, ZC3H18, UFM1, SKA3, RAD51C, KNTC1, RRP15, TOP1, PCYT1A, NUDCD3, PFDN5, ZNF622, MTRNR2L8, C1D, NDUFS2, MED20, DBF4, MRPS2, TSLIG3B, CLSPN, MTG1, NUP98,
MED9, MIS12, ZCCHC9, XRCC1, EIF2B5, NPM1, JMJD6, ATP5MG, FBXL18, RBAK-RBAKDN, DCTN1, GLRX3, NOP53, HMGA1, SNRPB2, NUDT4, RPL41, DIDO1, NBPF3, GFPT1, ACTR10, LIG3, ATP6V1H, SEC61G, PRPF4,
POLR2H, NCOA4, KDM2A, UNC45A, FASTKD5, PPRC1, RAF1, ZNF468, TUBA1B, CENPH, DSCC1, UTP11, NAA20, EIF2S2, AASDHPPT, NSUN4, LSM10, MAGOH, TBX2, TXNL4B, CHD1, STRAP, RPAP3, FANCF, YPEL5,
MED24, PPP1CB, HSD17B12, SUMO2, MZF1, MCL1, CTBP2, WDR25, URB2, COX5B, PSMB1, MED7, SPTLC1, NDUFS8, STK11, CAP1, POLE3, ERAL1, COQ4, GNL3, SKIC8, MRPL46, ING3, DCTN3, DDX1,
WDR33, CPNE7, MRPS9, INTS10, FAAP100, COQ2, EEFSEC, RBMXL1, WDR4, PPP2R2A, TRIM28, METAP1, HMGCR, PPP6R2, CENPT, FDPS, NDUFA2, GCN1, DSCR4, PPIL2, DGCR8, PRRC2A, TUBE1, UQCC2, MRPL23,
E2F6, EPN3, PLRG1, BDP1, USP17L12, SPCS2, DLST, STAT5A, LENG8, EXOC4, ARFRP1, SMG6, EXOC1, DCAF15, C17orf58, PDE4DIP, BRPF1, GTF3C2, GNPNAT1, SDHAF2, NDUFAF1, NAF1, PPME1, WWTR1, FANCA,
TSG101, GGNBP2, PC, METAP2, UBC, XRN1, AIP, SEC16A, NFKBIE, DROSHA, COA6, MRPS25, ZSCAN20, EIF3F, WARS2, ILK, NASP, SSBP1, CEP192, UBE2S, XRCC4, POLD2, BCAS2, SLC25A25, CHCHD2,
OGDH, POU5F1B, ANKRD36, ARID3A, VPS16, ZFTRAF1, SREK1, PDCL, RPUSD3, RTTN, COG2, COX11, THUMPD1, HROB, MED19, CWF19L2, TIPRL, ZNF816-ZNF321P, MGAT1, THG1L, TUBB8, H2AC13, RBSN, ARGLU1, TLCD1,
RARS1, ESCO2, OR4F21, LCN10, SRD5A3, ATP6V0A1, EMC1, H2BC15, ZNF317, FAM32A, NUP107, CELF1, H3-3B, PRDM10, SET, PXN, CYP2A13, MRPL19, SSB, NDUFAF3, NDUFB3, BRD8, CARS2, CCP110, CFD,
COX19, VPS72, ZNF335, BRD2, H3C13, RPS21, HAUS6, CWC27, NUMA1, GOLGA6L6, ZNG1E, WDR26, DDRGK1, INTS2, PNN, DCPS, UBIAD1, LOC7795, TSEN34, MEAK7, UQCRFS1, VPS35, NSMCE2, ATL2, MRPL54,
RPS19BP1, SEM1, ATP23, CNN2, RPS27, SPDYE2, C9orf78, UTP23, NDUFS7, HSP90AB1, ZNF253, MRPL9, NPIPB5, MAEA, ZNF254, VPS37A, SMC6, RTF1, NDUFB8, BPTF, NAA25, ERCC4, OLFML3, FRG2, TBL1XR1,
TAF12, PEF1, SERBP1, ORC4, PSMF1, COX5A, SFSWAP, FOSL1, GTF2F2, GOLGA6L1, MTCH2, TRMT61A, AATF, RANBP2, DPY19L2, DDX46, METTL17, FRG1, RPL17-C18orf32, DDX6, ZNF284, SLC25A26, LSM11, MDM4, NCKAP1,
TEPSIN, ORC5, TRMT5, EPC1, ANLN, ZFP1, NDUFA8, SDHB, CLASRP, TBC1D3B, PSME3, TMEM69, DYNLT1, HAMP, TPRKB, AAAS, MRPL24, LAMTOR4, SOX10, PDE12, ACHE, TM7SF2, RRP36, YPEL3, OGFOD1,
PSPC1, UQCRC1, RAD1, KIF15, RIF1, LTB4R2, KMT5A, PAICS, OR2T29, POLRMT, KLF16, ZNF236, SIGLEC14, KANSL2, ZNHIT6, EXOC7, SYT5, EHMT1, DPPA5, PFDN4, SRSF6, RPRD1B, RRP9, ATP6V1C1, PCNX3,
NDUFA10, TUBB3, FAM133B, ITGB5, TBP, PDCD7, MUS81, MRPL48, CAND1, DIMT1, INTS8, TSSK6, CA5A, PRKRIP1, KLHL11, VPS29, DNTTIP2, NIPBL, UBAP1, MRPL27, RBM42, PPM1D, RBM4, TAF2, MRPS28,
IDH3A, SMARCA5, HLA-C, DDX17, MAD2L1, TWF1, LIMS1, ITGB7, CPOX, MRPS27, UBE2H, ALYREF, GTF2H3, MRPL17, TCERG1, LSM5, CYB5R4, WDR70, RPL7L1, SINHCAF, H2AC8, MRPS18C, CHCHD5, SRP19, CDC25A,
GLRX5, NBPF15, MRM3, NPB, NSL1, PALB2, CEP152, ABHD11, OR1D2, LAMTOR3, OR5K2, RNF181, XPOT, OR7A10, CEP68, MRPL47, KRTAP4-7, H2AC12, FOXM1, SLC35E2A, NUMBL, DHFR, NUCB1, MRE11, GTPBP10,
RFFL, USP39, TIMM23, UBAP2L, TAF4, RPL13A, TMCO6, DEF8, FXN, TBCE, SLX1A, ZSWIM7, KIF14, RNF14, SRPRB, SSBP3, STRIP1, ZBTB7A, MTRFR, NBAS, SLC30A9, DPY30, KCNA10, KRTAP9-4, FASN,
VMP1, SCAF1, GRSF1, SPNS1, TKT, NKAPD1, EGLN1, MYBBP1A, SLC7A5, KLC2, PLGLB2, BICDL2, CCDC144NL, ATP5F1A, AKIRIN1, SETD2, SMUG1, GAK, LRRC45, ARMC6, FOXRED1, RPP38, SMARCB1, TAPT1, WDR48,
C3orf38, ARF1, CDC26, LIN52, WDR89, MARCHF9, CDK12, DSN1, TLK2, TTF1, WDR46, TDP2, EIF3J, CNOT10, SLC3A2, CFAP119, DARS2, PROCA1, COG1, FBXO28, CENPC, HNRNPR, CACNB3, GABPA, GOLGA6A,
COG4, VEZT, PPIA, H3-3A, SUPT4H1, GPR179, RGP1, H2BC21, OR2T3, HMGN2, NFRKB, ARL4D, RAD23B, YY1, PRAMEF17, MT2A, MYO1H, DHX30, C1QTNF4, SLC1A5, MRPS18A, TTK, TAF3, MCM10, ARID2,
LIG1, COX18, EIF1, LENG1, PRAMEF6, CARD10, ZNF283, EXOC5, ZNF133, TOMM70, ADAT3, KRT10, NOS1AP, EAF1, EIF3H, KXD1, YBEY, RAB6A, WDR88, PYURF, CBX1, AGAP2, TRMT10C, METTL14, TRMT6,
NUP35, CENPF, DLGAP5, YJEFN3, PELO, PRPF39, NDUFB9, RNF123, GABPB1, LAMTOR1, POP4, HES2, SLC35G6, CS, REXO2, DNAJB12, VDAC1, PHF23, ZNF407, PPIE, PALM2AKAP2, RPUSD4, MED10, PAQR6, FANCG,
KMT2A, CLUH, CXXC1, SAP130, MPND, UFL1, RAD17, GMEB2, ABHD17A, MRPS35, SLC25A10, LIN54, RAB10, RHPN1, ELL3, H2BC3, CCDC9, H4C12, SACK1E, DOLPP1, EPOP, MED15, RAB18, PPAT, OR1E2,
TULP1, FAAP24, PPP1CC, CAPS, WBP1, QRICH1, GOLGA6B, FAAP20, TEAD3, SDAD1, GON4L, GATA3, BICD2, AURKAIP1, RNF224, COXFA4, SCAF4, PPP6R3, DHX36, CENPS, ASB6, PRP4K, RTEL1, HCRTR1, OR3A3,
CARM1, CHCHD3, HOXD13, STXBP1, WRAP53, PCNP, SEPHS1, SCNM1, TRNP1, EAPP, DAP3, SHOC2, GOSR2, OTUB1

Cells: F5 (Meningioma Cell Line)
Setup: Timecourse, 21 Days
Phenotype: cell proliferation
